Set: Nk chromosomes located species known, PMC6409846 (Table1)
Species: Homo sapiens
Database: Enrichr library Table Mining of CRISPR Studies
Study: PMC6409846
Set type: hits from tables of published CRISPR screens

Genes (42):
ACVR2B, AICDA, APOBEC1, ARHGAP32, BARX2, BCL6, BMAL1, BST1, BTBD10, CD38, CERT1, CXCR4, DHCR7, DLEC1, ENPP1, EOMES, FBXL5, FGFBP1, FKBP4, FNDC3A, FNIP1, GABRB1, GDF3, GFI1, GNAS,
HMGCR, HPSE, JAG1, LPP, LRRC7, MDM4, MYD88, PLCD1, SDK2, SERPINB9, SHANK2, SSBP3, SST, SSTR2, TNNI3K, TXK, ZNF268
